# cetirizine-2468

Organism: Homo sapiens
Source: Harmonizome dataset CMAP Signatures of Differentially Expressed Genes for Small Molecules
Set type: small molecule perturbation
Association: gene-small molecule associations by differential expression of gene following small molecule perturbation
Measurement: gene expression by microarray

Increased expression (99):
FLJ11292 LIMD1 DNAAF11 CNPY4 CAMKV GNRH1 SSH3 CFAP410 ACAN SULF1 LRRTM2 KCNS1 DAPK2 TFF2 LTK TRIM10 HCRTR2 RAB6B RASGRP2 PPP1R26 ZNF185 ZFYVE9 KIT GNAO1 LRRC75B
COQ8B COL13A1 FGFR1 OMG HLA-DOA S100A11 EXOG MYO1E PRB1 GRIN1 AAGAB CACNB1 SULT4A1 ESR2 SCAND2P BHMT2 FGF12 GLYR1 FSHB LILRB3 PPFIA3 FOXC2 PXN IL12A HDLBP
CNOT9 NOL3 KLHL36 SYT5 PON3 RAB6A SOCS2 RPLP2 BICDL1 HUS1 NTRK2 CYP3A5 CRTC1 LMTK2 RAD51B CA9 SNAPC5 CSF1 BAZ2A ADRB3 KIF26B ATN1 ABI3BP TMPRSS3 GAST
WNT16 CRMP1 CALB2 LMF1 SLAMF7 RIMS2 MMP1 NTF3 VPS9D1 DNAI2 HUWE1 SNCA CFAP70 SEMA4F NUP88 ZBTB17 MTCL2 NEDD4L COBLL1 IGHD SLC67A1-AS PYCR3 MBNL3 SNTB2

Decreased expression (100):
- MAK (male germ cell associated kinase)
- PAK1 (p21 (RAC1) activated kinase 1)
- CLCN2 (chloride voltage-gated channel 2)
- SEMA3G (semaphorin 3G)
- TRIM68 (tripartite motif containing 68)
- FCHO1 (FCH and mu domain containing endocytic adaptor 1)
- ADA2 (adenosine deaminase 2)
- ZC2HC1A (zinc finger C2HC-type containing 1A)
- SGCG (sarcoglycan gamma)
- PITX2 (paired like homeodomain 2)
- BTF3P12 (basic transcription factor 3 pseudogene 12)
- CLEC2D (C-type lectin domain family 2 member D)
- DOK3 (docking protein 3)
- DPEP2 (dipeptidase 2)
- RSPH14 (radial spoke head 14 homolog)
- ZNF862 (zinc finger protein 862)
- REC8 (REC8 meiotic cohesin complex component)
- FSTL3 (follistatin like 3)
- PAFAH1B2 (platelet activating factor acetylhydrolase 1b catalytic subunit 2)
- PRR14L (proline rich 14 like)
- RGS13 (regulator of G protein signaling 13)
- MAP3K1 (mitogen-activated protein kinase kinase kinase 1)
- ARHGEF10L (Rho guanine nucleotide exchange factor 10 like)
- FOXD1 (forkhead box D1)
- C14orf93 (chromosome 14 open reading frame 93)
- SCUBE3 (signal peptide, CUB domain and EGF like domain containing 3)
- ZNF350 (zinc finger protein 350)
- ABHD17B (abhydrolase domain containing 17B, depalmitoylase)
- GK3 (glycerol kinase 3)
- ENTPD7 (ectonucleoside triphosphate diphosphohydrolase 7)
- PLCB3 (phospholipase C beta 3)
- PPP1R3C (protein phosphatase 1 regulatory subunit 3C)
- N4BP2L2-IT2 (N4BPL2 intronic transcript 2)
- LSM14B (LSM family member 14B)
- LY6G6C (lymphocyte antigen 6 family member G6C)
- FLT4 (fms related receptor tyrosine kinase 4)
- TOPORS (TOP1 binding arginine/serine rich protein, E3 ubiquitin ligase)
- RAB23 (RAB23, member RAS oncogene family)
- MAP3K2 (mitogen-activated protein kinase kinase kinase 2)
- SERPINE2 (serpin family E member 2)
- TUBGCP5 (tubulin gamma complex component 5)
- QPRT (quinolinate phosphoribosyltransferase)
- DNM3 (dynamin 3)
- TRABD (TraB domain containing)
- RWDD2A (RWD domain containing 2A)
- COQ3 (coenzyme Q3, methyltransferase)
- ARMC6 (armadillo repeat containing 6)
- TTC4 (tetratricopeptide repeat domain 4)
- UTP20 (UTP20 small subunit processome component)
- FBXW4P1 (F-box and WD repeat domain containing 4 pseudogene 1)
- SMARCD3 (SWI/SNF related BAF chromatin remodeling complex subunit D3)
- FBXO31 (F-box protein 31)
- CRY2 (cryptochrome circadian regulator 2)
- CA5BP1 (carbonic anhydrase 5B pseudogene 1)
- ZNF696 (zinc finger protein 696)
- CSGALNACT1 (chondroitin sulfate N-acetylgalactosaminyltransferase 1)
- ST8SIA5 (ST8 alpha-N-acetyl-neuraminide alpha-2,8-sialyltransferase 5)
- EMILIN2 (elastin microfibril interfacer 2)
- OVGP1 (oviductal glycoprotein 1)
- PRR7 (proline rich 7, synaptic)
- MRAS (muscle RAS oncogene homolog)
- KCTD7 (potassium channel tetramerization domain containing 7)
- EGR3 (early growth response 3)
- IRS1 (insulin receptor substrate 1)
- TRPS1 (transcriptional repressor GATA binding 1)
- AXIN1 (axin 1)
- UAP1L1 (UDP-N-acetylglucosamine pyrophosphorylase 1 like 1)
- HROB (homologous recombination factor with OB-fold)
- BRAF (B-Raf proto-oncogene, serine/threonine kinase)
- JMJD4 (jumonji domain containing 4)
- XAB2 (XPA binding protein 2)
- APBB1IP (amyloid beta precursor protein binding family B member 1 interacting protein)
- CASP3 (caspase 3)
- ARMC7 (armadillo repeat containing 7)
- NDE1 (nudE neurodevelopment protein 1)
- RFPL1S (RFPL1 antisense RNA 1)
- MCTP2 (multiple C2 and transmembrane domain containing 2)
- ZMYM1 (zinc finger MYM-type containing 1)
- NECAB3 (N-terminal EF-hand calcium binding protein 3)
- TNFRSF10D (TNF receptor superfamily member 10d)
- SIRT6 (sirtuin 6)
- GRAMD1B (GRAM domain containing 1B)
- MC1R (melanocortin 1 receptor)
- RAP1GAP2 (RAP1 GTPase activating protein 2)
- NCKAP1L (NCK associated protein 1 like)
- TMEM209 (transmembrane protein 209)
- DNA2 (DNA replication helicase/nuclease 2)
- ACADSB (acyl-CoA dehydrogenase short/branched chain)
- HLA-DMA (major histocompatibility complex, class II, DM alpha)
- AMDHD2 (amidohydrolase domain containing 2)
- HOXA5 (homeobox A5)
- PIGA (phosphatidylinositol glycan anchor biosynthesis class A)
- RHBDF2 (rhomboid 5 homolog 2)
- ST8SIA4 (ST8 alpha-N-acetyl-neuraminide alpha-2,8-sialyltransferase 4)
- SLC12A9 (solute carrier family 12 member 9)
- AGPAT4 (1-acylglycerol-3-phosphate O-acyltransferase 4)
- AP5S1 (adaptor related protein complex 5 subunit sigma 1)
- DCAF17 (DDB1 and CUL4 associated factor 17)
- TRAIP (TRAF interacting protein)
- RELB (RELB proto-oncogene, NF-kB subunit)
